# CPC001 VCAP 6H-dibutyrylcyclic amp-10.0

Organism: Homo sapiens
Source: Enrichr library LINCS L1000 Chem Pert
Set type: genes differentially expressed after treatment with a drug or compound
Resource: https://clue.io/

Up-regulated or higher (12):
- ADAT1 (adenosine deaminase tRNA specific 1)
- ALG12 (ALG12 alpha-1,6-mannosyltransferase)
- ANGPT2 (angiopoietin 2)
- ATP2B1 (ATPase plasma membrane Ca2+ transporting 1)
- ERG28 (ergosterol biosynthesis 28 homolog)
- EXT1 (exostosin glycosyltransferase 1)
- GREM2 (gremlin 2, DAN family BMP antagonist)
- GRTP1 (growth hormone regulated TBC protein 1)
- HDAC6 (histone deacetylase 6)
- PLPP1 (phospholipid phosphatase 1)
- SNHG20 (small nucleolar RNA host gene 20)
- XBP1 (X-box binding protein 1)

Down-regulated or lower (22):
- BIRC5 (baculoviral IAP repeat containing 5)
- HMOX1 (heme oxygenase 1)
- FUT1 (fucosyltransferase 1 (H blood group))
- NUP88 (nucleoporin 88)
- CGA (glycoprotein hormones, alpha polypeptide)
- JAG2 (jagged canonical Notch ligand 2)
- IMPDH1 (inosine monophosphate dehydrogenase 1)
- RELB (RELB proto-oncogene, NF-kB subunit)
- CRK (CRK proto-oncogene, adaptor protein)
- GOLT1B (golgi transport 1B)
- CDH6 (cadherin 6)
- SNHG32 (small nucleolar RNA host gene 32)
- CUL9 (cullin 9)
- TCFL5 (transcription factor like 5)
- RPA2 (replication protein A2)
- GJD2 (gap junction protein delta 2)
- USP7 (ubiquitin specific peptidase 7)
- CYCS (cytochrome c, somatic)
- MYCBP2 (MYC binding protein 2)
- BIRC3 (baculoviral IAP repeat containing 3)
- ETS1 (ETS proto-oncogene 1, transcription factor)
- ARHGEF18 (Rho/Rac guanine nucleotide exchange factor 18)
